# Decitabine_SNU-1

Organism: Homo sapiens
Source: Harmonizome dataset Tahoe Therapeutics Tahoe 100M Perturbation Atlas
Set type: drug perturbation
Association: gene-drug perturbation associations by differential expression of gene following drug perturbation
Measurement: gene expression by RNA-seq

Decitabine perturbation in SNU-1 cell line (Tahoe Therapeutics)

Increased expression (100):
- RPL3 (ribosomal protein L3)
- EEF2 (eukaryotic translation elongation factor 2)
- AHNAK (AHNAK nucleoprotein)
- LOC112694756 (uncharaterized LOC112694756)
- PRELID2 (PRELI domain containing 2)
- PDE4B (phosphodiesterase 4B)
- GBE1 (1,4-alpha-glucan branching enzyme 1)
- HSP90AB1 (heat shock protein 90 alpha family class B member 1)
- AGAP1 (ArfGAP with GTPase domain, ankyrin repeat and PH domain 1)
- H1-4 (H1.4 linker histone, cluster member)
- PDE4D (phosphodiesterase 4D)
- IMMP2L (inner mitochondrial membrane peptidase subunit 2)
- FLNB (filamin B)
- TMSB4X (thymosin beta 4 X-linked)
- EZR (ezrin)
- MYOF (myoferlin)
- SOX6 (SRY-box transcription factor 6)
- SLC38A2 (solute carrier family 38 member 2)
- TBC1D22A (TBC1 domain family member 22A)
- PDGFC (platelet derived growth factor C)
- EEF1A1 (eukaryotic translation elongation factor 1 alpha 1)
- HSPA8 (heat shock protein family A (Hsp70) member 8)
- FHIT (fragile histidine triad diadenosine triphosphatase)
- DYNC1H1 (dynein cytoplasmic 1 heavy chain 1)
- PKM (pyruvate kinase M1/2)
- CAMTA1 (calmodulin binding transcription activator 1)
- EGFR (epidermal growth factor receptor)
- RPS18 (ribosomal protein S18)
- ENO1 (enolase 1)
- VCL (vinculin)
- ADAM10 (ADAM metallopeptidase domain 10)
- GSE1 (Gse1 coiled-coil protein)
- SRRM2 (serine/arginine repetitive matrix 2)
- GNPDA1 (glucosamine-6-phosphate deaminase 1)
- NPAS2 (neuronal PAS domain protein 2)
- TPI1 (triosephosphate isomerase 1)
- APLP2 (amyloid beta precursor like protein 2)
- HIVEP2 (HIVEP zinc finger 2)
- ANKRD36 (ankyrin repeat domain 36)
- SDK1 (sidekick cell adhesion molecule 1)
- SPTAN1 (spectrin alpha, non-erythrocytic 1)
- TTC28 (tetratricopeptide repeat domain 28)
- RHOA (ras homolog family member A)
- EBNA1BP2 (EBNA1 binding protein 2)
- BMP10 (bone morphogenetic protein 10)
- LOXL3 (lysyl oxidase like 3)
- PIWIL1 (piwi like RNA-mediated gene silencing 1)
- PRPF38B (pre-mRNA processing factor 38B)
- MYH9 (myosin heavy chain 9)
- KLF3 (KLF transcription factor 3)
- MKI67 (marker of proliferation Ki-67)
- HNRNPA3 (heterogeneous nuclear ribonucleoprotein A3)
- GLI2 (GLI family zinc finger 2)
- HDLBP (high density lipoprotein binding protein)
- CAMK1D (calcium/calmodulin dependent protein kinase ID)
- CACNB4 (calcium voltage-gated channel auxiliary subunit beta 4)
- PPP1R15A (protein phosphatase 1 regulatory subunit 15A)
- TMEM65 (transmembrane protein 65)
- POLR2A (RNA polymerase II subunit A)
- CEP250 (centrosomal protein 250)
- UBC (ubiquitin C)
- FNIP1 (folliculin interacting protein 1)
- ANKRD12 (ankyrin repeat domain 12)
- FAT1 (FAT atypical cadherin 1)
- TGFBR3 (transforming growth factor beta receptor 3)
- RPL4 (ribosomal protein L4)
- EIF4H (eukaryotic translation initiation factor 4H)
- YEATS2 (YEATS domain containing 2)
- TNIP1 (TNFAIP3 interacting protein 1)
- PRKAG2 (protein kinase AMP-activated non-catalytic subunit gamma 2)
- NACA (nascent polypeptide associated complex subunit alpha)
- TOP2A (DNA topoisomerase II alpha)
- SBF2 (SET binding factor 2)
- MYO5C (myosin VC)
- SEPTIN9 (septin 9)
- CHSY1 (chondroitin sulfate synthase 1)
- RAB27B (RAB27B, member RAS oncogene family)
- ANKRD36B (ankyrin repeat domain 36B)
- MACF1 (microtubule actin crosslinking factor 1)
- PPIA (peptidylprolyl isomerase A)
- AMOTL2 (angiomotin like 2)
- ENOSF1 (enolase superfamily member 1)
- HM13 (histocompatibility minor 13)
- SET (SET nuclear proto-oncogene)
- RPL23A (ribosomal protein L23a)
- MAP3K14 (mitogen-activated protein kinase kinase kinase 14)
- USP34 (ubiquitin specific peptidase 34)
- EIF4A2 (eukaryotic translation initiation factor 4A2)
- DNAJC5 (DnaJ heat shock protein family (Hsp40) member C5)
- HNRNPA1 (heterogeneous nuclear ribonucleoprotein A1)
- BNIP3L (BCL2 interacting protein 3 like)
- CD47 (CD47 molecule)
- HUWE1 (HECT, UBA and WWE domain containing E3 ubiquitin protein ligase 1)
- MSN (moesin)
- ANXA3 (annexin A3)
- MAP4K4 (mitogen-activated protein kinase kinase kinase kinase 4)
- BRD2 (bromodomain containing 2)
- MACROD2 (mono-ADP ribosylhydrolase 2)
- FBLN2 (fibulin 2)
- RBFOX2 (RNA binding fox-1 homolog 2)

Decreased expression (100):
- HSPA5 (heat shock protein family A (Hsp70) member 5)
- PTMA (prothymosin alpha)
- SCD (stearoyl-CoA desaturase)
- SSBP2 (single stranded DNA binding protein 2)
- GAPDH (glyceraldehyde-3-phosphate dehydrogenase)
- RPL35A (ribosomal protein L35a)
- ZNF292 (zinc finger protein 292)
- QKI (QKI, KH domain containing RNA binding)
- NAMPT (nicotinamide phosphoribosyltransferase)
- RBM39 (RNA binding motif protein 39)
- EIF1 (eukaryotic translation initiation factor 1)
- KMT2E (lysine methyltransferase 2E (inactive))
- RTN4 (reticulon 4)
- GARS1 (glycyl-tRNA synthetase 1)
- ZEB1 (zinc finger E-box binding homeobox 1)
- KDM3A (lysine demethylase 3A)
- NBEA (neurobeachin)
- CRIM1 (cysteine rich transmembrane BMP regulator 1)
- ZFAND3 (zinc finger AN1-type containing 3)
- MKLN1 (muskelin 1)
- MINDY2 (MINDY lysine 48 deubiquitinase 2)
- TAF1D (TATA-box binding protein associated factor, RNA polymerase I subunit D)
- CDC73 (cell division cycle 73)
- RPS19 (ribosomal protein S19)
- B2M (beta-2-microglobulin)
- RNF145 (ring finger protein 145)
- RPL34 (ribosomal protein L34)
- PPP2R2A (protein phosphatase 2 regulatory subunit Balpha)
- NFAT5 (nuclear factor of activated T cells 5)
- DLG1 (discs large MAGUK scaffold protein 1)
- HSP90B1 (heat shock protein 90 beta family member 1)
- WAC (WW domain containing adaptor with coiled-coil)
- ROCK1 (Rho associated coiled-coil containing protein kinase 1)
- ERO1A (endoplasmic reticulum oxidoreductase 1 alpha)
- MLLT10 (MLLT10 histone lysine methyltransferase DOT1L cofactor)
- MATR3 (matrin 3)
- IARS1 (isoleucyl-tRNA synthetase 1)
- DYRK1A (dual specificity tyrosine phosphorylation regulated kinase 1A)
- CD55 (CD55 molecule (Cromer blood group))
- STRN3 (striatin 3)
- TCF12 (transcription factor 12)
- PNISR (PNN interacting serine and arginine rich protein)
- RPL12 (ribosomal protein L12)
- TFG (trafficking from ER to golgi regulator)
- ITGB1 (integrin subunit beta 1)
- ACTG1 (actin gamma 1)
- DHX15 (DEAH-box helicase 15)
- USP3 (ubiquitin specific peptidase 3)
- ARID4B (AT-rich interaction domain 4B)
- RPLP1 (ribosomal protein lateral stalk subunit P1)
- S100A6 (S100 calcium binding protein A6)
- RHEB (Ras homolog, mTORC1 binding)
- MAP4K5 (mitogen-activated protein kinase kinase kinase kinase 5)
- FBXO11 (F-box protein 11)
- CPED1 (cadherin like and PC-esterase domain containing 1)
- RPS6 (ribosomal protein S6)
- DPYD (dihydropyrimidine dehydrogenase)
- RPS8 (ribosomal protein S8)
- RSL1D1 (ribosomal L1 domain containing 1)
- JMJD1C (jumonji domain containing 1C)
- TMEM41B (transmembrane protein 41B)
- MEF2A (myocyte enhancer factor 2A)
- MT2A (metallothionein 2A)
- EML4 (EMAP like 4)
- CNOT2 (CCR4-NOT transcription complex subunit 2)
- RPS13 (ribosomal protein S13)
- CCNL1 (cyclin L1)
- ECT2 (epithelial cell transforming 2)
- EXOC6B (exocyst complex component 6B)
- WDR43 (WD repeat domain 43)
- TAX1BP1 (Tax1 binding protein 1)
- NPM1 (nucleophosmin 1)
- RLF (RLF zinc finger)
- PRDX2 (peroxiredoxin 2)
- HSPB1 (heat shock protein family B (small) member 1)
- YBX1 (Y-box binding protein 1)
- LCORL (ligand dependent nuclear receptor corepressor like)
- HMGA1 (high mobility group AT-hook 1)
- TXNRD1 (thioredoxin reductase 1)
- NAA15 (N-alpha-acetyltransferase 15, NatA auxiliary subunit)
- PIAS1 (protein inhibitor of activated STAT 1)
- RAD21 (RAD21 cohesin complex component)
- PUM2 (pumilio RNA binding family member 2)
- SLC7A11 (solute carrier family 7 member 11)
- NMD3 (NMD3 ribosome export adaptor)
- MARCHF6 (membrane associated ring-CH-type finger 6)
- MED13 (mediator complex subunit 13)
- PFN1 (profilin 1)
- KIF5B (kinesin family member 5B)
- NOP58 (NOP58 ribonucleoprotein)
- NIPBL (NIPBL cohesin loading factor)
- TPR (translocated promoter region, nuclear basket protein)
- HMGB1 (high mobility group box 1)
- BRWD1 (bromodomain and WD repeat domain containing 1)
- TRA2A (transformer 2 alpha homolog)
- RPS6KC1 (ribosomal protein S6 kinase C1)
- KPNB1 (karyopherin subunit beta 1)
- PARD3 (par-3 family cell polarity regulator)
- ANXA1 (annexin A1)
- RAB1A (RAB1A, member RAS oncogene family)
